# Myc knock-in mouse GSE38304 sample 1846

Organism: Mus musculus
Source: Enrichr library Gene Perturbations from GEO
Set type: genes differentially expressed after knockdown, knockout, mutation or overexpression of the named gene
Resource: http://www.ncbi.nlm.nih.gov/geo/

Up-regulated or higher (319):
Srm, Fbl, Psmb5, Polr1c, Mrpl12, Gar1, Bcap29, Nup85, Psmd12, G3bp1, Rpl14-ps1, Cct8, Timm23, Cacybp, Fastkd2, Eif4a1, Psmg1, Aldoa, Set, Tyms, Manf, Nhp2, Trim28, Rsl1d1, Fkbp3,
Rexo2, Hat1, Hspe1, Rabggtb, Ctps1, Tomm20, Magoh, Gapdh, Pfas, Eif3b, B4galt1, Tomm5, Nars1, Pdcd5, Rpl19, Snhg3, Snrpf, Pcbp1, Snrpd3, Cct7, Mthfd1, Nudc, Atp5f1b, Ccnd2, Lyrm4,
Hk2, Psmb3, Ppat, Gcsh, Eif5a, Nudt3, Dhcr7, Ahcy, Parl, Nap1l4, Sephs2, Psmb6, Erh, Psma7, Kars1, Pacsin2, Ddt, Cdk8, Emg1, Gm9790, Prmt1, Uchl3, Efhd2, Noc4l, Ranbp1,
Tpi1, Rcc1, Snrpb, Sap18b, Hsp90aa1, Psme2, Chchd2, Rpl14, Tcp1, Psmd6, Nfkbia, Ppm1g, Prelid3b, LOC100503055, Rsl24d1, Psma5, Slfnlnc, Asns, Ly75, Odc1, Cinp, GM19420, Npm3-ps1, Rpl8, Cct2,
Fam98a, Syncrip, Hspa9, Rrs1, Mtrr, Cct5, Ak2, Rpl13, Gars1, Eef1d, Timm8a1, Llph, Dkc1, Park7, Snhg12, Hdgf, Rpl36, Aggf1, Gnaz, Eef1g, Hsp90ab1, Rpl41, Prpf19, Npm1, Ddx21,
Eif1a, Naf1, Mthfd2, Cse1l, Dad1, Aprt, GM3601, Nop56, Pebp1, Mrpl20, Naa50, Plac8, Cycs, Hadh, Atp5mc1, Psme1, Rab26os, Ndufaf4, Hspd1, Mif, Timm17a, Snhg4, Mak16, Slirp, Mrps28,
Hacd3, Prps1, Slc25a5, Slc16a1, Phb1, Ndufb6, Hars1, Noa1, Gm8225, Cnbp, Fubp3, Ddx39a, Hint1, Larp4, Larp1, Hspa8, Snrpa1, Hnrnpab, Nucleolin, Heatr3, Pam16, Snrpd2, Pkm, Pim3, Eif3d,
Idi1, Ybx3, Kdm2b, Pa2g4, Amd1, Chchd10, Ifrd1, Gm16374, Grwd1, Atp5mk, Gas5, Atic, Phpt1, Ppa1, Syngr2, Dnajc15, Nfkbie, Snhg8, Phb2, Wdr3, Eno1b, Gm17748, Ftl1, Apoo, Snrpd1,
Skp1, Hmga1b, Hax1, Snhg6, Slc7a5, Ppp1r14b, Fscn1, Rpa2, Gnl3, Ighg1, P4hb, Mrps18b, Ruvbl1, Grpel1, Calr, Tfdp1, Ldha, Mars1, Uqcc5, Selenoh, Dancr, Rmdn3, Mrpl16, Slpi, Saa3,
Rps27l, Strap, Timm13, Dcaf13, Dctpp1, Rcl1, Gemin6, Mrto4, 1110038B12Rik, Cct6a, Impdh2, Nip7, 2600001M11Rik, Cct3, Ptges3, Rars1, Tuba4a, Gm12508, Mreg, Pgam1, GM19558, Mtm1, Psat1, Irf4, Smim1,
Utp4, Snhg1, Timd2, Qdpr, Mogs, Nop58, Gstt2, Abce1, Tdg, Mrpl22, Aimp2, Med11, Prmt5, Rrn3, Mrpl11, Lyar, Nolc1, Phgdh, Paics, Ifi30, Mdh2, Prdx2, Cpsf4, Bend3, Hspa5,
Gstp1, Fabp5, Sdhd, Tsr1, Eif3g, Exosc7, Ung, Polr2l, Hsp90b1, Rpl35, Gm10269, Chchd4, Snord47, Bcat1, Psmb4, Nme2, Mrpl13, Nop10, Pbdc1, Snu13, Morf4l2, C1qbp, Nme1, Bcl2a1d, Pus7l,
Ndufs3, Hsph1, Ndufa5, Apex1, Romo1, Wdr43, Znhit6, Mrpl44, Mmachc, Ppif, Vdac2, Rps8, Ppid, Timm10, Icam1, U2af1, Mybbp1a, Rps2, Eif3i

Down-regulated or lower (281):
Med13l, Lst1, Crip1, Otud1, Uprt, 5930433N17Rik, Slc30a5, Hmgn1, Dcaf12, AU022434, Gm19980, H2-Oa, Tmem181b-ps, Brd9, Gm4076, Srgn, Bptf, Hmces, Lbr, Kmt2a, Ep300, Mki67, D2Ertd612e, Hmgn2-ps1, Ccdc71l,
Uap1, Tmsb4x, Pptc7, Ets1, Msn, Commd8, Dek, Cfl1, Slc41a2, Ddx17, Bcl6, Idh1, Ywhaz, Prr13, Fli1, Cd22, Cd19, Fam76b, Selenop, Ctsh, Rrm2b, Sh3bgrl, Macf1, Cr2, Rgs13,
Hnrnpa2b1, Fam3c, Actb, Blnk, Aicda, Ctso, Jchain, Rasgrp3, Lax1, Chfr, Nemp2, Lpin2, Cd74, Ythdc1, Ptprc, LOC100504120, Arhgdib, A130071D04Rik, Cd72, Tasor, Osbpl8, BC094435, Pxdc1, Serinc3, LOC100503721,
Gmfg, Pou2af1, 4930426D05Rik, AB124611, Ccng2, Esco1, Pdcd4, Igkv6-23, Ddx5, C79246, Sf3b1, Dck, Spib, Irf2, Map3k5, Cggbp1, Eppk1, H2-Ob, Cd79a, Rassf6, LOC433053, Padi2, Rfx7, St8sia4, Sat1,
H2-DMb2, Fam168b, Mbd6, D130062J21Rik, 1200015M12Rik, Rgs2, Trim56, H3f5, Rere, Pan3, Tuba1a, Cep85, Cd200, Cblb, Cxcr4, H2-Eb1, Slc9a7, Plekha2, A530030E21Rik, Snx2, Hspa2, Hnrnph3, Ifit1bl1, Elf1, Rnf111,
Smim14, Bmp2k, LOC73899, Foxp1, Ncoa3, Slbp, Usf3, Cnst, Ms4a1, Ehd4, Rfx5, Klhl24, Tpm4, Pafah1b3, Prkcb, Fbxo11, B4galt7, 3930401B19Rik, Zfp36l1, Zfp518a, Trp53inp1, Gripap1, Sypl1, GM2397, Cnn2,
Gpbp1, Smchd1, Yeats4, A430102J17Rik, Pold4, Dnmt1, Cd79b, Map3k1, Tmem64, Ints6l, Mbd2, Trim30a, Malat1, Tmbim6, Manea, Coro1a, Pik3cg, Polh, Actr2, GM20249, Zfp217, Ccnl1, Dynlt3, Ddit4, Neil1,
Gga2, Icosl, Ppp4r2, Slc28a2, Siglecg, Lmo2, Hpse, 5830428M24Rik, Bank1, Btla, D10Ertd709e, Eaf2, Apobec1, Rnase6, Gimap8, Btg1, Smc4, Tmsb10, Ostm1, Akap12, Ifi27l2a, Cd2, Trim59, Fam107b, Vim,
Trim34a, Dstn, Xkrx, Mcl1, Zbtb18, Fcrla, Tlr1, Cd81, Apobec3, Gimap3, Ptbp3, Actr3, Lyn, Egr1, Lpp, Gcnt1, Malt1, 2700079J08Rik, Gcsam, Hipk3, 5930436O19Rik, Rasa3, Pkig, Rnf145, Clk1,
Sh3bgrl3, Cytip, Retreg1, Tspan13, Cept1, 1600020E01Rik, Anxa2, Mela, Fas, 9530053H05Rik, LOC100505062, Tmem131, Rpl39-ps1, Bach2, Klf6, Bsdc1, Serinc5, Arpc3, Ero1b, Ypel5, A130040M12Rik, Adcy7, E430024C06RIK, Csprs, Cmpk1,
Myl4, Cox7a2l, Paip2, Samd9l, Cnp, Ifi209, Stmn1, Txndc16, Chsy1, Cd53, Cst3, Cdc25b, Cat, Shisa5, Vasp, Helz2, Nlrc5, Chaserr, Trappc8, Rpl7-ps8, Txnip, Marchf1, Gsn, Bfsp2, Ssh2,
Ube2h, Laptm4a, Smagp, Iglc2, Clic1, Polr2g

Study: GSE38304
